Uridine_NCI-H23
Homo sapiens, Harmonizome dataset Tahoe Therapeutics Tahoe 100M Perturbation Atlas

Uridine perturbation in NCI-H23 cell line (Tahoe Therapeutics)

Set type: drug perturbation
Association: gene-drug perturbation associations by differential expression of gene following drug perturbation
Measurement: gene expression by RNA-seq

Increased expression (100):
TXNRD1, PABPC1, TFPI2, HSP90AB1, KPNA4, TPI1, RTN4, CALM2, MARCHF4, TPM3, TOP2A, NCAPD2, KTN1, EEF2, PHIP, NPM1, MYH9, MKI67, XPO1, MSN, GATAD2B, PCBP2, RUSC2, RPL3, SLC2A3,
MYL12B, IGF2BP3, PGK1, ADAM9, PPME1, TRIO, SMC4, YWHAZ, SET, POLR2A, DLGAP5, SYNE2, SNRNP200, OGA, CHD4, KDM2A, ELL2, CKAP5, PLEC, PTMA, MED13L, MYPN, HNRNPA1, NCKAP1, EZR,
RASAL2, EIF1, CENPF, EIF4A1, ATP1B3, TMEM41B, PNN, KDM3A, EEF1A1, TPM2, WBP11, PFN1, HNRNPU, WNK1, SRPK1, IPO7, MAP3K14, RNF145, PPP2R5E, PPP3R1, AHCYL1, HNRNPH1, CTTNBP2NL, CAPZA1, KDM7A,
HSPD1, PRRC2C, IQGAP3, PPP3CA, RAB6A, NUCKS1, BUB1, TAX1BP1, CHD1, PALS2, SRRM1, PCM1, PIP5K1A, MSH6, SMARCC1, ADAM17, ANP32E, LDHB, RRM2, KLF7, KDM1A, SRSF11, RPS3, POLR2B, TPX2

Decreased expression (100):
ITPR2, AKAP12, GAPDH, THSD4, PDE4D, TANC2, HMGA2, AFF3, IMMP2L, OSMR, MTHFD1L, TAS2R14, HSPA5, SHANK2, AGAP1, KCNMA1, PDE10A, RAD51B, RYR3, ATXN1, WWOX, PRH1, NCOA7, AEBP2, MDGA2,
MCL1, FMNL2, FNDC3B, PITPNC1, CSGALNACT1, GBE1, ERO1A, EXT1, VCL, IGF1R, ZCCHC7, PHLDB2, PRELID2, SCD, PARP14, EIF4G3, DOCK5, INTS6, RIMS2, NF1, NHS, PDLIM5, EML4, PPP6R3, IFI6,
ERRFI1, ATG7, ATRX, EHBP1, WNT2B, CUX1, USP34, MCTP1, RBM39, LOXL2, CACNA2D1, EXOC4, HLA-B, ASAP1, EGFR, RAB7A, PRKCE, RNF213, DDX17, TMSB10, MBD5, GNB1, HSP90B1, ZBTB20, TRA2A,
LPP, ATP11A, ERC1, GPATCH2L, FMN1, SUPT3H, SVIL, DOCK1, PTPRN2, CNOT4, NEK10, TBC1D22A, BABAM2, MACF1, DENND5B, EPAS1, ADARB2, ANKS1B, DIAPH2, FBXO11, ZSWIM6, TRMT11, WWTR1, TFPI, PCDH7
